# RNF8

Organism: Homo sapiens
Source: Harmonizome dataset CM4AI KOLF21J CRISPRi Gene Perturbation Atlas
Set type: gene perturbation
Association: gene-gene perturbation associations by differential expression of gene A following perturbation of gene B
Measurement: gene expression by RNA-seq

ring finger protein 8, E3 ubiquitin protein ligase. The protein encoded by this gene contains a RING finger motif and an FHA domain. This protein has been shown to interact with several class II ubiquitin-conjugating enzymes (E2), including UBE2E1/UBCH6, UBE2E2, and UBE2E3, and may act as an ubiquitin ligase (E3) in the ubiquitination of certain nuclear proteins. This protein is also known to play a role in the DNA damage response and depletion of this protein causes cell growth inhibition and cell cycle arrest. Alternative splicing results in multiple transcript variants. [provided by RefSeq, Feb 2012] (NCBI Entrez Gene Database, 9025)

Increased expression (227):
MISP3 MCHR2 PAG1 SCGB1A1 PGAM2 TMPRSS6 HAMP PCDHGA3 TMEM151A GATA6 CLDN5 MYO16 CTXND1 SPATA31H1 FAM181B ZNF98 CFAP299 CATSPERT PNMA6F UPB1 CASP4 HES7 RRAD UGT1A8 PDIA2
ADRB2 PLVAP SERPINA11 OR52H1 FER1L6 MS4A4A MAP3K7CL SPOCK3 HLF OR10A6 PTGER1 C1orf146 PEAR1 TMEM71 SMIM5 TTLL8 TMEM89 PNOC RFX6 ABCG5 SFTPB HAS1 CXorf65 GJA10 OR2J3
PAX6 OLFM4 PECAM1 LYZL6 RFPL2 ADGB ZFYVE27 TAS2R5 TMEM276-ZFTRAF1 PKD2L1 CEACAM5 C1QTNF9B TMPRSS3 IQCF1 SMPX FCMR GRAP MYL10 STMN4 SCEL SMIM32 CIMAP1B H2BC12L H4C14 FLACC1
CIROP JAML RTL9 OR10H5 ZNF443 KHDC1L F8 ANXA13 CLIP4 PTGDR2 C4orf17 PCDHB11 MTNR1B DTHD1 OR2A7 SYCP2 NPIPB9 PDZK1IP1 OSTN MLANA NDP OR10AG1 PLEK2 OOSP1 PGLYRP1
CCR7 INSRR P2RY6 MAB21L1 ZSCAN4 FBXO47 KLK3 WNT7B PRPH SYNE3 EPHA10 TCF21 LY96 IL12B KIF4B ADGRF5 AMN CLEC9A SIGLEC15 KLK11 PLA1A HUS1B PCDHGA7 CLEC4D CDH19
TPSB2 MCCD1 CDHR4 CYP1A1 CCDC179 IL40 ISLR ANKRD63 KCNS2 MS4A2 SIAH3 ZBED6 GSTA1 DLX5 TEX38 AREG NKX6-3 HIGD1C LDLRAD1 DHRS9 HPGDS CYP17A1 OPALIN PPP1R27 SLC22A7
ABCA4 TEX26 ETV2 API5 SLC25A34 SLC25A31 PENK TMPRSS13 SEL1L2 ST18 ANGPTL6 DTNBP1 CEACAM20 NLRP6 GCGR NLRP3 EFCC1 ICAM4 MROH2A CACNG3 GOLPH3 ZNF407 THG1L ATP6V1E1 TBC1D5
DNAAF11 RPA3 TOR1AIP1 TSSK3 DEGS2 PLS3 CD72 HAS3 YY1AP1 GUSB TRPV4 HRG UBE3D DNAJC5G TBC1D12 PHF20 MRPS16 SPPL3 CACNA2D4 TSPAN5 SLC27A1 CKMT1A NPAS2 NID1 MGAT5
ZNF85 H3C7 BBS9 EZR ACBD3 ELMO1 PXDNL RBP1 ADSS2 FBXL5 TRAF2 SUMF1 ZNF2 ANKRD52 MCOLN2 ZNF883 FHIT MRM1 LDOC1 NOMO3 ATP2B2 RAD54L2 NPAT ANAPC4 ECH1
CAPRIN1 USP20

Decreased expression (103):
- UPK3B (uroplakin 3B)
- GABRQ (gamma-aminobutyric acid type A receptor subunit theta)
- ZSCAN20 (zinc finger and SCAN domain containing 20)
- OR56A1 (olfactory receptor family 56 subfamily A member 1)
- SUMO4 (small ubiquitin like modifier 4)
- LRRC61 (leucine rich repeat containing 61)
- ATP13A4 (ATPase 13A4)
- EBF2 (EBF transcription factor 2)
- TBX22 (T-box transcription factor 22)
- GABRD (gamma-aminobutyric acid type A receptor subunit delta)
- ZNF675 (zinc finger protein 675)
- USH1G (USH1 protein network component sans)
- MYL3 (myosin light chain 3)
- GDNF (glial cell derived neurotrophic factor)
- SCIN (scinderin)
- VIPR2 (vasoactive intestinal peptide receptor 2)
- KHDC3L (KH domain containing 3 like, subcortical maternal complex member)
- MMP12 (matrix metallopeptidase 12)
- RTN4RL1 (reticulon 4 receptor like 1)
- SLC22A6 (solute carrier family 22 member 6)
- TRPM2 (transient receptor potential cation channel subfamily M member 2)
- BRINP3 (BMP/retinoic acid inducible neural specific 3)
- NFAM1 (NFAT activating protein with ITAM motif 1)
- BBS2 (Bardet-Biedl syndrome 2)
- CCL25 (C-C motif chemokine ligand 25)
- HKDC1 (hexokinase domain containing 1)
- RSPH4A (radial spoke head component 4A)
- KRT86 (keratin 86)
- SQOR (sulfide quinone oxidoreductase)
- TF (transferrin)
- TPTE2 (transmembrane phosphoinositide 3-phosphatase and tensin homolog 2)
- VEGFD (vascular endothelial growth factor D)
- HJV (hemojuvelin BMP co-receptor)
- SYT15B (synaptotagmin 15B)
- CEND1 (cell cycle exit and neuronal differentiation 1)
- IARS2 (isoleucyl-tRNA synthetase 2, mitochondrial)
- ABO (ABO, alpha 1-3-N-acetylgalactosaminyltransferase and alpha 1-3-galactosyltransferase)
- UBQLNL (ubiquilin like)
- RBM44 (RNA binding motif protein 44)
- RAB36 (RAB36, member RAS oncogene family)
- JAKMIP3 (Janus kinase and microtubule interacting protein 3)
- CNKSR1 (connector enhancer of kinase suppressor of Ras 1)
- UBE2D3 (ubiquitin conjugating enzyme E2 D3)
- PHLDA1 (pleckstrin homology like domain family A member 1)
- PRSS51 (serine protease 51)
- NPB (neuropeptide B)
- KIAA2012 (KIAA2012)
- PCDHGA8 (protocadherin gamma subfamily A, 8)
- VASN (vasorin)
- ZNF776 (zinc finger protein 776)
- KRCC1 (lysine rich coiled-coil 1)
- PRKDC (protein kinase, DNA-activated, catalytic subunit)
- MCM5 (minichromosome maintenance complex component 5)
- CARS1 (cysteinyl-tRNA synthetase 1)
- DSCC1 (DNA replication and sister chromatid cohesion 1)
- MAT2A (methionine adenosyltransferase 2A)
- ERICH2 (glutamate rich 2)
- HCN1 (hyperpolarization activated cyclic nucleotide gated potassium channel 1)
- NAGS (N-acetylglutamate synthase)
- EID2 (EP300 interacting inhibitor of differentiation 2)
- PLCL1 (phospholipase C like 1 (inactive))
- EGLN1 (egl-9 family hypoxia inducible factor 1)
- ELMOD3 (ELMO domain containing 3)
- ZNF584 (zinc finger protein 584)
- ZNF624 (zinc finger protein 624)
- PTCHD4 (patched domain containing 4)
- PCED1A (PC-esterase domain containing 1A)
- ZNF92 (zinc finger protein 92)
- ZCCHC4 (zinc finger CCHC-type containing 4)
- PORCN (porcupine O-acyltransferase)
- ASAP2 (ArfGAP with SH3 domain, ankyrin repeat and PH domain 2)
- CABYR (calcium binding tyrosine phosphorylation regulated)
- MSR1 (macrophage scavenger receptor 1)
- GPR157 (G protein-coupled receptor 157)
- TMUB2 (transmembrane and ubiquitin like domain containing 2)
- TEX261 (testis expressed 261)
- ZNF99 (zinc finger protein 99)
- FAM3B (FAM3 metabolism regulating signaling molecule B)
- POMC (proopiomelanocortin)
- GRIN3A (glutamate ionotropic receptor NMDA type subunit 3A)
- ARHGEF6 (Rac/Cdc42 guanine nucleotide exchange factor 6)
- KRT10 (keratin 10)
- FAM114A2 (family with sequence similarity 114 member A2)
- CLMN (calmin)
- FAM162A (family with sequence similarity 162 member A)
- VWC2 (von Willebrand factor C domain containing 2)
- TMX2 (thioredoxin related transmembrane protein 2)
- REXO2 (RNA exonuclease 2)
- SKAP1 (src kinase associated phosphoprotein 1)
- BSDC1 (BSD domain containing 1)
- DMAP1 (DNA methyltransferase 1 associated protein 1)
- EGFL6 (EGF like domain multiple 6)
- MIF4GD (MIF4G domain containing)
- HTATSF1 (HIV-1 Tat specific factor 1)
- TBCC (tubulin folding cofactor C)
- ARHGEF9 (Cdc42 guanine nucleotide exchange factor 9)
- FDXR (ferredoxin reductase)
- PDLIM1 (PDZ and LIM domain 1)
- ULK3 (unc-51 like kinase 3)
- SMARCD1 (SWI/SNF related BAF chromatin remodeling complex subunit D1)
- MAX (MYC associated transcriptional regulator X)
- EMC6 (ER membrane protein complex subunit 6)
- INSIG1 (insulin induced gene 1)
